# CRCGN013_HEPG2_24H:F22

Organism: Homo sapiens
Source: Harmonizome dataset Carcinogenome Chemical Perturbation Carcinogenicity Signatures
Set type: small molecule perturbation
Association: gene-small molecule perturbation associations by differential expression of gene following small molecule perturbation
Measurement: gene expression by L1000 assay

2,4,6-trimethylaniline 2.51 um perturbation at 24 h in HEPG2 (Carcinogenome)

Increased expression (22):
- HLA-DMA (major histocompatibility complex, class II, DM alpha)
- HLA-DRA (major histocompatibility complex, class II, DR alpha)
- PNKP (polynucleotide kinase 3'-phosphatase)
- ST3GAL5 (ST3 beta-galactoside alpha-2,3-sialyltransferase 5)
- VGLL4 (vestigial like family member 4)
- NOTCH1 (notch receptor 1)
- HERC6 (HECT and RLD domain containing E3 ubiquitin protein ligase family member 6)
- CCDC85B (coiled-coil domain containing 85B)
- CYCS (cytochrome c, somatic)
- ADAT1 (adenosine deaminase tRNA specific 1)
- MEF2C (myocyte enhancer factor 2C)
- TATDN2 (TatD DNase domain containing 2)
- MINDY1 (MINDY lysine 48 deubiquitinase 1)
- COPS7A (COP9 signalosome subunit 7A)
- MCUR1 (mitochondrial calcium uniporter regulator 1)
- SQOR (sulfide quinone oxidoreductase)
- FOS (Fos proto-oncogene, AP-1 transcription factor subunit)
- HLA-DRB1 (major histocompatibility complex, class II, DR beta 1)
- ITGAM (integrin subunit alpha M)
- PIH1D1 (PIH1 domain containing 1)
- EVL (Enah/Vasp-like)
- SCAND1 (SCAN domain containing 1)

Decreased expression (20):
GNAS, VAT1, GOLT1B, ZDHHC6, KDM3A, IARS2, ZMIZ1, SMNDC1, CDC20, HSD17B11, CRK, SNX11, AZGP1, PEG10, CDKN1B, PKIG, PLK1, ANKRD10, TXNDC9, CLDN6
